Organism: Mus musculus
Source: Enrichr library SysMyo Muscle Gene Sets
Set type: genes differentially expressed in disease samples or models against controls
Resource: http://sys-myo.rhcloud.com/

Down-regulated or lower (52):
- Abi3bp (ABI family member 3 binding protein)
- Aplnr (apelin receptor)
- Aqp1 (aquaporin 1)
- BC028528 (cDNA sequence BC028528)
- C1qtnf9 (C1q and tumor necrosis factor related protein 9)
- Col14a1 (collagen, type XIV, alpha 1)
- Col3a1 (collagen, type III, alpha 1)
- Col5a2 (collagen, type V, alpha 2)
- Col8a1 (collagen, type VIII, alpha 1)
- Colec11 (collectin sub-family member 11)
- Cxcl9 (C-X-C motif chemokine ligand 9)
- Ddr2 (discoidin domain receptor family, member 2)
- Enpep (glutamyl aminopeptidase)
- Ets1 (Ets proto-oncogene 1, transcription factor)
- Fap (fibroblast activation protein)
- Fmod (fibromodulin)
- Fstl1 (follistatin-like 1)
- Gimap4 (GTPase, IMAP family member 4)
- H2-Aa (histocompatibility 2, class II antigen A, alpha)
- H2-Ab1 (histocompatibility 2, class II antigen A, beta 1)
- H2-Eb1 (histocompatibility 2, class II antigen E beta)
- Igsf1 (immunoglobulin superfamily, member 1)
- Itga6 (integrin alpha 6)
- Itih5 (inter-alpha-trypsin inhibitor, heavy chain 5)
- Itm2a (integral membrane protein 2A)
- Kcnj8 (potassium inwardly-rectifying channel, subfamily J, member 8)
- Kdelr3 (KDEL (Lys-Asp-Glu-Leu) endoplasmic reticulum protein retention receptor 3)
- Lrrc17 (leucine rich repeat containing 17)
- Lum (lumican)
- Marcks (myristoylated alanine rich protein kinase C substrate)
- Meig1 (meiosis expressed gene 1)
- Mest (mesoderm specific transcript)
- Mmp2 (matrix metallopeptidase 2)
- Neurl1b (neuralized E3 ubiquitin protein ligase 1B)
- Nrep (neuronal regeneration related protein)
- P2ry14 (purinergic receptor P2Y, G-protein coupled, 14)
- Pcolce2 (procollagen C-endopeptidase enhancer 2)
- Postn (periostin, osteoblast specific factor)
- Ppic (peptidylprolyl isomerase C)
- Ptn (pleiotrophin)
- Rapgef5 (Rap guanine nucleotide exchange factor (GEF) 5)
- Serpinh1 (serine (or cysteine) peptidase inhibitor, clade H, member 1)
- Sfrp2 (secreted frizzled-related protein 2)
- Smoc2 (SPARC related modular calcium binding 2)
- Smtnl2 (smoothelin-like 2)
- Sparc (secreted acidic cysteine rich glycoprotein)
- Tcim (transcriptional and immune response regulator)
- Tmigd1 (transmembrane and immunoglobulin domain containing 1)
- Tspan13 (tetraspanin 13)
- Vegfc (vascular endothelial growth factor C)
- Vim (vimentin)
- Wif1 (Wnt inhibitory factor 1)

Gene set: MGS954 Murine age8wk heart estrogen receptor alpha agonist 16 alpha LE2 treat 28d v WT GSE34807
Study: GSE34807
